CRCGN016_MCF10A.TP53.M_24H:G16
Homo sapiens, Harmonizome dataset Carcinogenome Chemical Perturbation Carcinogenicity Signatures

sirolimus 10.0 um perturbation at 24 h in MCF10A.TP53.M (Carcinogenome)

Set type: small molecule perturbation
Association: gene-small molecule perturbation associations by differential expression of gene following small molecule perturbation
Measurement: gene expression by L1000 assay

Increased expression (43):
TXNRD1, P4HA2, SLC37A4, HMGA2, ST3GAL5, SCCPDH, FHL2, SQSTM1, POLD4, ZNF586, RELB, CXCL2, CBR1, CDCA4, TNIP1, PIGP, MYC, WIF1, TSPAN4, PRAF2, TMEM50A, SIL1, TCTN1, DUSP4, SPHK1,
SQOR, CUEDC2, CIRBP, FOSL1, EGR1, CHIC2, NETO2, LRP10, IFI6, GCLM, DECR1, TLCD3A, CTSL, KBTBD2, CETN3, AGL, ATRAID, DENND2D

Decreased expression (60):
MSMO1, DDIT4, HSD17B11, PRR15L, COG2, TXNDC9, HSPB1, TSC22D3, INSIG1, NT5DC2, INPP4B, ANKRD10, TUBA4A, CORO1A, PDCD10, HMGCS1, DCK, PIK3R3, RGS2, S100A4, NSDHL, STAP2, HIGD1A, SNCA, MFAP4,
GTF2A2, ORC4, LBR, ITGAE, SYNE2, ALDOC, OXSR1, EXOC1, TOB1, CYCS, SESN1, PAX9, CAPN1, ATG4A, ANKS1A, MGAT4A, CLIC3, COMMD8, SLC25A46, AACS, ACLY, ZNF274, NLRP2B, IDH3A, MPC1,
KRT24, MEIS1, LIPT1, KRT13, DNAJB1, VPS33B, PGAM4, VPS45, HMGCR, PRRG4
